Reagents microglia common markers, PMC6314517 (Table3)
Homo sapiens, Enrichr library Table Mining of CRISPR Studies

Study: PMC6314517
Set type: hits from tables of published CRISPR screens

Genes (10):
- ADGRE1 (adhesion G protein-coupled receptor E1)
- AIF1 (allograft inflammatory factor 1)
- CD40 (CD40 molecule)
- CD68 (CD68 molecule)
- CSF1R (colony stimulating factor 1 receptor)
- CX3CR1 (C-X3-C motif chemokine receptor 1)
- ITGAM (integrin subunit alpha M)
- P2RY12 (purinergic receptor P2Y12)
- PTPRC (protein tyrosine phosphatase receptor type C)
- SALL1 (spalt like transcription factor 1)
